Organism: Homo sapiens
Source: KnockTF
Method: differential expression after knockdown or knockout of a transcription factor or cofactor; direction is not given

Most changed genes, in the source's order (500):
LRRC32, ALDOC, SEPHS2, PPIB, IDH1, IKBKE, API5, NARF, CDCA3, DNTTIP2, NOAZFP, PTRH1, FNIP2, SPC24, LOC728643, MEPCE, MAST2, FBXL12, GNGT2, LOC493754, MT1X, C2CD5, CYGB, HIBADH, CROT,
TOP2A, UBE2R2, EIF5B, CD52, FAM162A, SEMA4A, WDR24, CDKN3, ZBTB17, ZNF555, SLC9A3, EIF2B3, BLOC1S1, RAB33B, IGFL3, TSN, F8A1, IFI6, LINC01512, GMFB, EXOSC8, SEPSECS, SPIN1, TUBA1B, PDK1,
SF3B5, PFKM, TOMM40, EIF4EBP1, PIGV, TBCB, PAWR, CTSZ, RRP7A, LARS1, RPP40, MELK, PGM2, BCORL1, PFKFB4, STAM, RTN4R, PTCH1, GAS6-DT, PTS, RNY5, MRPL52, MLST8, RAB35, LOC154860,
CCDC88B, SYMPK, CCNB1, CD37, LOC641746, GPD1L, TTLL12, MAP3K10, PIGQ, CPXM1, MARS2, PAGE3, HOXC13, LOC399744, ANO6, DDX20, CEP164, NEK2, BLTP3A, MAGEL2, SF3B3, NEDD8, DAP3, XIST, PHB1,
TK1, HES5, SLC43A2, FSCN1, ASB13, XBP1, FUCA1, CLN6, HMGCL, NME4, NCAPD2, LYPLA1, SCAMP2, NSRP1, RPS28, PRR7, SH2B1, KIAA2013, ELMOD3, NCOA6, PRRT3, ZDHHC23, MIX23, KRTAP22-1, NDC80,
CYRIA, MAP2K2, GAPVD1, SMG1, MORF4L2, GPR108, ANKDD1A, NEIL1, TBCC, ULK3, SNORD36C, PCDH15, USP49, PPP1R18, MAP4K3, PDE12, HCFC2, TARS1, LRRC18, RNU12, AGPAT5, ARMC1, HMOX1, ARHGDIA, PNO1,
CLK3, FYCO1, RCOR3, MEPE, TBXAS1, STARD3, SLC12A1, RHBDL3, ZNF354A, LIN7C, TMEM41A, NSMCE4A, CYTH2, HJURP, ANAPC13, PURB, CCNYL1, UCK1, LHPP, PDIK1L, BCAT2, SPRYD3, IPO5, ALDH5A1, COQ3,
MIR1228, CCDC86, ORMDL3, NSUN2, PDIA3P1, ANKRD49, STXBP4, CNPY1, UBE2D2, DESI1, NPAT, KDM2B, PRKD3, LOC400752, PIK3C2B, IFT57, TAAR5, CHORDC1, ACSF2, CDX1, SLC41A2, ZFHX3, TMEM165, TACC3, HLA-DQB1,
BAG4, PTMA, FAM111B, NRG4, CTSS, GLOD4, IGFLR1, MRPS16, LOC147804, WDR55, HLA-DQA1, EIF3CL, TAX1BP3, VSTM1, NUDCD1, ENTPD6, ZNF687, PMS1, TAF12, MIR663B, MRPL42P5, PCNX1, EID3, NARS2, HPSE2,
TNFAIP1, MIR1471, LCE5A, KMT2A, MIR125B2, HOXB5, SH3YL1, MRPL36, NCKAP1L, GPI, SNORD4B, PIK3AP1, AURKA, UROD, RHOH, ZNF792, SAC3D1, BNIP3L, TLR5, OR2S2, LTV1, MTMR4, GATAD2A, SP140L, SACM1L,
GPATCH8, FICD, DNAJC30, GSTT1, TMEM65, SKP1, MCEE, SNORD25, SMAP2, OR13C4, COQ2, TIGD6, BCS1L, METTL6, VAMP8, REXO4, COX7B, PLAC8L1, AVPI1, DNAJC14, PGM5-AS1, ALKBH6, ZSCAN5A, TTLL11, CISD3,
XPO4, TMEM168, RPL23A, TFB2M, PPIA, SCG5, TBC1D10A, CBX5, CAMP, PHLPP2, ZBTB35, DLST, CMTM8, CXXC1, DCP2, NABP1, GNG7, TRIM45, H2AC17, CASD1, TTLL5, SIRAL2, ZDHHC3, PLA2G12B, DNAJC17,
RPS7, CYRIB, SPRED2, TCL1A, VEGFC, CREB3L4, SNORA27, KLRB1, PDIA5, VIM, LARP4, PFDN2, DHRS13, MIR30B, NDRG1, TPST1, SNHG6, SESN2, SNORA18, NRM, MTA3, DEFB118, MYBBP1A, NIPAL1, USP5,
RNF220, SLMAP, ST7-AS1, TMEM59, NCF1B, CNTROB, TOMM70, ANPEP, SNORD114-4, LIN54, RCSD1, BCYRN1, LOC284648, TSLIG3C, CEP89, DGKG, OAZ2, VGLL4, KCNQ1OT1, CDC40, EID1, ICMT, ATG7, TCP10L, PPM1D,
MIR1208, INPPL1, ZNHIT1, TMEM132B, TBC1D2B, UBAP2L, LIPE, RAD9A, CLDN4, FOXG1, AURKB, TIMM8B, SLC6A16, TRIM26, ANKIB1, MAP2K7, HIC2, TAF4, FAR1, PAQR3, PCED1B, DPP4, FTSJ1, EIF1AD, KLHL32,
CFTR, STX19, FAM117A, TINF2, CCL26, SSBP2, ZNF438, ERAP1, VPS26A, SLC22A23, MAGOH, SMG6, NRG3, GLTP, PMS2P2, PCBD2, NKAIN2, COIL, RANBP9, ACP6, STK36, MIOS, GDF10, FRK, BYSL,
ERCC2, CAMK1G, SCARNA16, FRMD8, DDI2, ATP6V0D1, TIMM8A, NAB1, MRPL30, OTUD5, H2AC19, PPP3CA-DT, TRAPPC3, TSSK3, GPSM2, MIR155HG, OR56B1, RRP1, PWP2, SNORA84, CKAP4, ZNF784, LOC440563, CMKLR2, MIRLET7D,
NCAPD3, LOC642864, TMEM167B, PRMT6, QPRT, CCS, NCF1C, SNORD36A, LOC645752, MED9, ATP10B, HSF2, UCHL1, DCLRE1B, SCLY, UGCG, MRPS35, ZNF518A, DNAJB6, HACD2, WDR82, FUZ, LRRN1, ZNF207, EEPD1,
SDC2, LGALS1, ZMYM1, GATC, LOC338588, NT5C, FAM111A, TUSC2, PRPF19, MTRR, IDH3A, ABCF1, MID1IP1, FAM120C, ZFAND5, TARS3, LGALS3, PCDHGA12, TYRO3, UBE2F, SRRM2, SNORD12B, MR1, ZNF571, BAZ2B,
OR3A1, COG5, PDCD2L, SMPD2, BANF2, SIX4, PLIN5, TRAPPC9, LOC340357, PYGO2, MYPOP, ERAP2, TSSK1B, DLG1, FLVCR1, DPH7, TP53, RPIA, KCNA10, PKMYT1, AXIN2, CDKN2A, SRPRA, LY86, MSGN1

Perturbed factor: FOXM1 (DataSet_03_092)
